Organism: Homo sapiens
Source: Enrichr library SysMyo Muscle Gene Sets
Set type: genes differentially expressed in disease samples or models against controls
Resource: http://sys-myo.rhcloud.com/

Up-regulated or higher (179):
1110054M08RIK, ADM, ADORA2B, ADSS1, AFF4, AK4, ANGPT1, APOBEC1, APOE, ARHGAP5, ARHGEF25, ART1, ARTN, ASRGL1, AU020206, AVIL, BC053393, BCAP29, BNIP3, CAB39L, CAMK2B, CAMP, CASP12, CASP4, CCDC117,
CCNF, CCNG1, CCNG2, CD24, CD40, CD53, CDH6, CDON, CEBPD, CHCHD10, CHL1, CLCC1, CMBL, CP, CRABP1, CTRB1, CTSW, DBP, DDIT4, DIO2, DNAJB4, DPPA2, DRD4, DUSP11, EDEM1,
EDN1, EID1, ELL2, ENO2, ENPP1, ENPP2, EPOR, ETFBKMT, EXOC4, FEM1B, FIP1L1, GBE1, GDF15, GDF9, GDPD3, GHR, GJA1, GM4788, GNA15, GNG2, GNG3, GPX3, GREM1, GRIN2D, GZMM,
H1-2, H2-M1, H2-T24, H2BC4, HIPK1, HIPK3, HLX, HOXD4, HSD11B1, HSPA1A, HSPA1B, HSPH1, ICAM5, IER3, IFIT1, IFNA2, IFT25, IGFBP4, IGFBP7, IGHJ3, IGKV1-110, IL10RA, INHBB, INPP4A, INTS11,
ISG15, ITLN1, KLHL24, LGALS2, LMX1B, MB, MED11, MEP1A, MFAP5, MMP7, MOCS1, MPTX2, MXI1, MYL2, MYZAP, NAIP1, NEUROG2, NOBOX, NR1D2, NR1I3, NT5E, OLFR1507, PCGF5, PDK1, PECAM1,
PGM2, PITX1, PNRC1, POSTN, PPM1A, PPP3CB, PRDX5, PROS1, PTGER4, PTP4A3, PTPN2, PTRH2, RANBP1, RARRES2, RDH5, RGL1, RNF167, ROM1, SEC23A, SERINC1, SERPINB1A, SERPINB2, SERPINB9, SH3BGR, SLC22A4,
SLC7A7, SNCG, SNIP1, SPP1, SPRR1A, SQOR, STBD1, STRN, TACR1, TCAP, TCN2, TFF3, TFR2, THBD, TIPARP, TMEFF1, TMEM40, TNNI3, TNP1, TOX4, TRBV13-2, TWF2, TXK, TXNIP, UNC93B1,
VMN1R51, WARS1, ZBTB7A, ZNF260

Set: MGS243 C2c12 myotube d5 diff v d3 diff GSE4330
Study: GSE4330
